Organism: Homo sapiens
Source: CM4AI KOLF21J CRISPRi Gene Perturbation Atlas, Harmonizome

Up-regulated genes (189):
AANAT, ABCA8, ABRACL, ADRB1, AKAP11, ANKZF1, ANP32B, APOL6, AQP1, ARGLU1, ARID3C, ARX, ASB18, ATOH7, B3GALNT1, BCLAF3, BDH1, C18orf63, C4BPA, C6, CALHM3, CAPN14, CARD16, CCDC198, CCL15,
CD274, CD72, CHPF2, CHRNG, CIBAR2, CIDEA, CLEC18B, CLEC5A, CNTN6, CRISP1, CSTA, CTPS2, DHDH, DHRS9, DMRTC1B, DPYSL3, DRD5, DSG1, EVPL, EXOC3, FAIM2, FAM240C, FAM9B, FBLN1, FOLH1,
FOXI2, FOXS1, GATA6, GNAT3, GNRH2, GPD1, GREP1, GSTT4, HP, HTRA4, IGFL3, IGSF6, IL17REL, IL31RA, IL9R, INSIG2, IPO7, IRX4, IST1, ITGAX, JCHAIN, KBTBD6, KCNK3, KCNU1, KLHL1,
KRT12, LOC124900192, LPAR5, LRRC71, LRRC74A, LRTM2, LRTM3, LY6K, MAB21L3, MAP3K7CL, MDM4, MED28, MFAP2, MFAP5, MGP, MORN3, MROH2A, MRPL40, MST1, MUSK, MYH6, MZB1, NLRP9, NOX1, NR0B1,
NUP205, OIP5, ONECUT3, OOSP3, OR1C1, OR2A1, OR2L3, OR52N2, OR56B4, OXSR1, PAICS, PCDHGA4, PCDHGB4, PGF, PHACTR3, PIGS, POLR1B, POU4F2, PRCD, PRSS33, QSOX1, RASAL3, RBM15, REELD1, RESP18,
RFTN2, RNF113B, RPL31, RRAD, RSPO3, RXRB, SCNN1G, SEC23A, SEMA4A, SERPINB6, SERTM2, SETBP1, SGCA, SHC3, SKOR1, SLC12A5, SLC22A1, SLC23A1, SLC2A5, SLC38A10, SLC5A1, SLC6A17, SLCO1B3, SMIM41, SMPX,
SMYD1, SOX18, SPATA31H1, SPDEF, SPINK13, SQOR, SUFU, SUN3, SYNGR4, TAS2R1, TAS2R10, TBC1D2B, TBX21, TBXT, TCAF2, TINAG, TMED4, TMEM132C, TMEM235, TNFRSF4, TNFSF18, TTC9B, TUBA1B, TUBA3E, USP50,
VSIR, VTCN1, VTN, WFDC9, XKR8, ZAR1, ZCCHC14, ZG16, ZNF679, ZNF705A, ZP2, ZSCAN10, ZSCAN12, ZSCAN4

Silenced gene: SHFL
